Organism: Homo sapiens
Source: Enrichr library L1000 Kinase and GPCR Perturbations
Set type: genes differentially expressed after knockdown, knockout, mutation or overexpression of the named gene
Resource: https://clue.io/

Up-regulated or higher (300):
A4GNT ABCB11 ACADL ACSL6 ADAM18 ADAM22 ADAMTS12 ADCY10 ADM2 AFF2 AGRP AKAP11 AMELX ANGEL1 ANXA2 APEX2 ARHGEF15 ARHGEF38 ATG5 ATP6V0A2 ATXN1 AVPR1A AVPR2 B3GALT1 BAZ2B
BRD7 BRF1 C19orf73 C22orf46P C5AR2 C8A CAMKK2 CAPN10 CARD14 CCDC121 CCDC87 CCL24 CCT8L2 CD68 CD84 CDADC1 CDKN2D CDX4 CEP164 CFAP74 CHMP1A CHRM3 CLDN17 CMA1 CMKLR1
CNGB1 COL4A4 COLQ CPNE6 CRACDL CRB1 CUL3 DAPP1 DCHS2 DCLK2 DDX28 DENND6B DHODH DIAPH3 DIPK2B DIS3 DLGAP2 DLX4 DLX6 DNASE1 DSCR4 E2F4 EFCAB6 EMILIN2 EMX1
EPHA5 EPM2A ESRRB F13A1 FAIM FAM182B FAM20B FASTKD2 FCAR FCN2 FGFR1 FNDC11 FOXD2 FOXE1 FOXE3 FUBP1 FYN FZD7 G6PC2 GAD2 GAGE1 GCGR GFOD2 GHSR GLRA1
GNG3 GPR132 GPR21 GPR75 HABP4 HAP1 HDAC6 HHLA1 HLA-DOA HLA-DRB4 HMG20B HYDIN IFNA1 IFNA17 IFT27 IMPG1 INPP4A INSRR INTS1 ITGA9 ITIH4 JAK3 JHY JPH2 KCNG1
KCNIP2 KIF5C KIR2DL1 KIR2DL3 KIR2DL4 KIR2DS2 KIR2DS3 KIR2DS4 KIR3DL1 KIR3DL3 KISS1 KLF12 KLHL12 KLHL20 KRT32 KRT83 KRT85 L3MBTL1 LARP7 LCAT LILRA5 LILRB5 LINC01558 LOC100128640 LOC100131510
LOC100131532 LOC100287483 LOC100506935 LOC400084 LOC729164 LPCAT4 LPP LRIG2 LRP5L LRRC14 LRRC40 LRRC8B LRRN2 LUZP4 LY6G6E MAP3K9 MAP7D3 MAPK4 MBNL1 MED12 MIR600HG MLLT10 MLN MROH9 MTMR10
MTMR6 MTNAP1 MYCBP2 MYLK NAGLU NCR2 NEK11 NFRKB NKRF NOS3 NOVA2 NPAP1 NRF1 NUDT7 NUP54 NYX OPN1SW OR10J1 OR2F1 OR3A1 OTOF OXCT1 P2RY1 PACS2 PAGE1
PATZ1 PBRM1 PCNX1 PHACTR2 PIGC PNISR PPP1R12A PPP1R8 PPY2P PRO2964 PSMB1 PSME4 PUM2 RAD54L RASA1 RBM12B-AS1 RCOR3 RFX3 RGS6 RHPN1-AS1 ROCK1 ROS1 RPA1 RPE65 RRP12
SACM1L SATB1 SBSPON SCAPER SCIN SCN2B SENP3 SENP6 SH2B1 SHBG SIGLEC7 SIVA1 SLC22A13 SLC25A30 SLC6A5 SMG6 SNRK SNRPN SNTB2 SOHLH2 SORBS2 SOX14 SP3P SPP2 SPTBN5
SSX7 STAT5B STXBP5L TACR2 TAF1 TAF7L TANK TAS2R3 TASOR2 TBL3 TFR2 TGIF2 THPO THRB THUMPD1 THUMPD2 TIMM8A TMEM143 TMEM144 TMEM238L TMEM8B TNFRSF8 TNXB TP53BP2 TRAPPC11
TRBV10-2 TRDMT1 TTC9 TTPA TUT4 UBE3A USB1 VEZT WDR45B WDR59 WRAP53 WSCD2 XCR1 XRCC2 ZBTB14 ZNF154 ZNF221 ZNF282 ZNF292 ZNF335 ZNF446 ZNF484 ZNF550 ZNF688 ZNF816

Down-regulated or lower (300):
KRTAP5-9, SYNRG, RRH, USP49, PPARD, H2BC15, ALOXE3, LRRC75B, LIM2, H3C8, PAX5, RAP1GAP, CACNA1G, RPL7A, RAB2A, SLC49A3, GADD45GIP1, BAIAP2L2, TPT1, IQCE, GPATCH3, COPS7A, RPS3A, LINC01565, ARMC6,
RPS27A, RPS6, SLC25A44, DGKE, OTUD7B, SQSTM1, RPS15A, PDE6H, VSX1, HIKESHI, TXNRD3, APAF1, MED31, BMP8B, OR7C1, HTR1A, ATG4B, TSR3, GDAP1, GABRA3, RPAIN, H2BC3, ATP5PO, MCF2, FEV,
APOO, LUC7L2, SIPA1, CCDC70, POFUT2, RPS14, MRE11, RPL6, CACNA1S, TUBG2, CFL1, ZNF384, FGF23, CCDC33, RPL27, RPL32, KCNC2, ITGAE, MBD2, PKNOX1, KMT2D, CRYBA2, TNNI3K, RPS18, RPL39,
OSBP, MBL1P, DDX25, EEF1G, RPLP0, KHDC4, CTNND1, COPS8, BICDL1, RPL28, NLGN3, KRT84, CHRND, SMIM2, RPS20, RAE1, MKLN1, RPL21, RPS16, MGAT5, GEMIN7, HIF1AN, RPS6KA6, MAL, U2AF2,
RRP8, COA1, OPRM1, CCDC28B, RAB3A, RPL37, CASR, TSSK1B, CDKL5, IRGC, NPY2R, OCM2, FBP2, SORCS3, MSH3, OR1A1, PIN1P1, ULBP1, NEUROD4, PIDD1, C1orf159, FBXO22, SIGLEC8, PCDHA5, GART,
AP3S2, RPL9, METTL2B, MRPL20, PPIEL, TMLHE, ADAM5, RANBP1, SPRY4, CLDN11, DPYSL4, RPS23, NPAT, FBXW10B, RBM19, LINC03124, PRKCA, OAZ3, PPP6R1, GOSR2, SLITRK2, RHO, SLC35A2, ACOX1, KIR3DX1,
LZTR1, RGS12, CD28, BTN2A3P, PCDHA3, FOXL1, EPB41L5, CT62, CDKL2, RPS24, GRM8, ST20, ADAM20, AAMP, RPGRIP1, SEMA6C, ADGRE1, ULK4, RBM34, COL19A1, PEX5L, ABCB9, UBE3B, EYA3, PPIA,
MTNR1B, MIER2, MYCBP, ADCYAP1R1, NMT1, DIAPH2-AS1, TFEB, POU3F3, PARN, MMP27, TRPV1, RAX, UTS2, PIWIL1, TCF25, ZNF280B, GPR50, RPS10, ZFHX2, ST8SIA3, CNOT9, SAA3P, TAS2R14, FLJ20712, ZSCAN5A,
BCO1, GPR135, ADGRV1, SLCO5A1, H3C1, NOP16, CEACAM3, DNM1L, RAMP2, LOC145678, RAB3GAP1, SMPD1, TRAF2, ASPHD1, IQSEC3, PAQR5, HNRNPUL2, MRPS34, STUB1, ELOA, MTMR8, BEST1, RPL41, LOC80054, NEU2,
H3C11, AKAP13, CHRNA4, RPLP1, LPCAT3, C13ORF41, QSER1, UBXN1, UBR2, CACNA2D1, NDUFAF1, POM121L2, RPL30, NELFA, VIPR2, DECR1, AP4E1, SLC25A42, ARFIP2, RPS15, RPAP1, TUBA8, PREX2, KLF8, SYT12,
SSTR1, H4C13, RACGAP1, RPL7, TNK2, B3GNT4, OR2J2, TBX5, NOP14-AS1, LCT, GRIP2, KCNA4, HTR1D, FLRT1, TIMELESS, AMELY, GOSR1, SCAND2P, DUX1, SMC4, KCNC3, COX11, MYCNOS, RPS12, MRPS11,
LPAR4, OGG1, PHLDB1, RPL23A, H4C4, RPSA, FAM76A, CYLC1, EEF1A1, RPS27, SLC18A1, NECTIN1, RPS13, RPL19, H4C1, PCDHGA11, TLX1, ANKRD26, RPS19, MYEF2, AKIP1, ID2B, CLCN1, NFX1, AGMAT

Gene set: ADRB2 knockdown 96h HCC515
